Organism: Homo sapiens
Source: Harmonizome dataset LINCS L1000 CMAP Chemical Perturbation Consensus Signatures
Set type: small molecule perturbation
Association: gene-small molecule associations by differential expression of gene following small molecule perturbation
Measurement: gene expression by L1000 assay

Increased expression (273):
KDELR2, HS2ST1, SYNGR3, TIMELESS, SIK1, TMPRSS11D, CYP26B1, MAP3K8, TGFBR3, CLCA4, CLTC, TFAP2C, KLF4, REV3L, DRAP1, SOX10, SPINK5, SGCE, DLK1, TCTA, RHBG, ENDOU, SULT2B1, PPL, NCOA1,
CROT, SCAPER, DMXL1, SLC23A2, CLDN8, MIR9-1HG, GDPD3, ADM, ARHGAP12, PSCA, PLPPR4, DMD, PEG10, IGSF3, MAP2K6, RPS28, CHPT1, SLC15A1, SLC35A2, ITIH5, NT5C2, TMEM45A, DIO2, ELF5, RAPGEF2,
TGM1, IQGAP2, MAGEH1, PEG3, FAM184A, TNXB, CRNN, KRT1, BASP1, VEGFD, ATP1B1, MYBPC1, BAZ1A, CYFIP1, COBL, PACRG, CKAP4, ACADM, CRCT1, KLK5, POU3F2, CCN5, GORASP1, PLCB1, RPS6KA3,
DSG1, DAP, PGCKA1, SLITRK5, SYNGR1, SNX24, DLG5, FABP4, NRCAM, SEMA3C, ABCA8, SNX10, TBXT, AFP, SVEP1, PALMD, GNE, ABCG2, POFUT2, S100A11, HIC2, RPS14, HFE, DYNC2H1, PI3,
ARF6, TMEM255A, HOPX, GOLPH3, GABRP, SLC6A14, IGSF1, ST3GAL4, MAGI1, SECTM1, PTCH2, CDC42SE1, LY6D, UST, TNF, ARFIP2, PMP22, CD83, SYNM, TRAPPC10, RADX, IL10, ZNF432, EDN3, TBX19,
SOBP, LUC7L2, SELENOP, RHCG, TAC3, BATF3, REEP5, SYT17, SNCG, GRIK2, KLK13, CTNNA1, TMT1A, YWHAE, B2M, FLII, KCND2, SDC2, CREB3L2, FUT9, FLVCR2, STRN3, ARL4D, ZC3H12A, PER2,
CA4, NPIPB3, SFRP1, CHI3L2, PDXDC1, SLURP1, ATM, NCALD, GPER1, APOD, C2orf72, SRPX, MAGEA1, VIPR1, SEC31A, TTC9, PLIN4, NPEPPS, CREBZF, WDR33, ARCN1, DICER1, CYP19A1, CD302, ZFAND3,
ZFP30, ADAM17, INA, PRPSAP2, TNFAIP2, ARF4, MX2, OBSL1, HIVEP2, PPIF, GLTP, ASTN1, KRT6B, SLC5A6, BCL6, PUDP, RARRES1, LALBA, DENND4A, LY6G6C, PLBD1, PPARGC1A, MYOF, KCNIP1, DHRS7B,
EVI5, ZEB1, ATG7, OR7E14P, MAF, ATXN2, PAQR6, IPPK, KLK8, PTN, SOCS3, FOXI1, PITX1, CRH, NLGN4X, IVL, GATD3, DAG1, HDAC4, DDX21, TCF7L2, SASH1, ZNF556, TPCN1, TPPP3,
CD14, MAB21L1, CDK3, CCL8, DCX, IFRD1, EPN2, BCAS1, IL17RA, ZNF274, TP63, SYCP2, CMKLR1, PADI2, PRKY, SCNN1B, HPGD, NOTCH2NLA, ACSF2, BTAF1, UGT2B17, ITSN2, FCGBP, NUP160, CD99,
NDUFB11, DYNLT3, INSL5, MAPK6, NEDD4L, PDGFRL, HSD3B1, ARHGEF10L, KYNU, OAS3, NHS, SPRR1A, CLINT1, DUSP3, MGAM, ADCY7, BBS4, DMXL2, PGM3, NAGK, TMEM135, YBX2, ME1

Decreased expression (349):
FRS2, LBR, KEAP1, GPR52, DFFB, SUZ12, SKIL, RTF2, ZNF391, INHBA, SULF1, TLR6, PLA1A, TRHR, MEX3D, RHOBTB1, CETN1, AKR7A3, SLC22A11, METTL13, THBS1, LRP2, GPR173, MICAL2, SLC22A2,
CALB1, SCN5A, TXNDC9, CELP, GGTLC2, CHRM5, NIT2, NOX4, KRT12, GJD2, PDCD10, CD3G, PCDHGB4, HPN, WASHC5, GPATCH3, NTN1, COLQ, MRPL16, SOX14, HTR1B, GMEB1, ZNF35, BGN, GLRA2,
SIRPG, ZNF276, ALDH8A1, GZMK, OR1A2, SLC17A3, BHMT2, ZMYM6, CD2, SYK, GS1-600G8.3, FRMD1, H1-1, CEMIP, GABRB2, ZNF250, TACO1, ADAM5, ZNF780B, AMBN, RASSF8, ZNF208, CELA3B, CDKL2, ULK4,
NKX6-1, HMGB3, HGFAC, ALDH4A1, KLF15, CST7, ZNF549, KCNJ9, TREH, CPB1, DISC1, LRRC15, UTP25, AANAT, GTF3A, MTNR1A, ELMO3, KCNQ3, VCAM1, LY6G6D, GRIN2B, SLC22A8, GCDH, BDH1, ZNF253,
PRKAG2, QDPR, PAX7, PDCD1LG2, KL, CETP, OR7A17, TMEM176A, TRIM21, CSNK1G1, CHRD, CTDSP2, RCAN3, NRG1, OTC, IMPG1, CBX2, DCAF10, KCNJ1, CDH4, ADAM29, PNKP, DPYS, SMPDL3B, GPALPP1,
KCNA2, CTRC, PARK7, IFNA2, CAMK1G, ASB4, ATP13A3, BMP15, HTR7, ATP8B3, KNOP1, KRT34, OR1F2P, IFNA21, C21orf91, ACTR5, SFRP4, CELA3A, SHBG, CYP4F11, PLEKHO1, RNF8, TTLL1, MYH4, HTR6,
COTL1, KCNE4, BPY2, PLSCR3, YJU2B, SOX21, PRUNE1, PARD6B, NQO2, CUBN, CAMKV, SPP2, ZNF132, KLKB1, ITGA9, GTF2I, SOCS7, CD8A, THSD4, CYP4A11, STK4, LYPLA2, GTF2A1, NPBWR2, AP2M1,
ZNF184, MTIF2, SCRT1, SYN3, CINP, ACTL6A, GFI1, CBARP, RARRES2, PLEKHG3, IFNAR1, FGF6, KLHL36, APOL5, ASPN, ZNF408, RNPEPL1, HAO2, DNASE1L1, GPATCH2L, WBP4, CATSPERG, COL10A1, PON1, NTS,
GRK1, CRYBB2, ACSBG2, IL7R, CYSLTR1, SLC30A9, CLOCK, SLFN12, S100A6, ZSCAN32, FGF22, ZNF460, RAB22A, MYNN, BTNL2, GOLIM4, ZNF749, DCBLD2, TACR3, GML, PLG, LRIT1, KRI1, TKTL1, NOX1,
MELTF, BMP10, THNSL2, TREM1, DHODH, MAT2B, PSORS1C1, TRAPPC9, HEYL, RBMY2FP, METTL22, DIXDC1, MUC3A, SDF2, LEFTY1, PLAAT4, ZNF532, CCN4, DRD3, HPS1, IL5RA, CEL, AAMDC, VPS50, PRRG3,
STMN1, STAT4, HOXB9, KANSL3, ITGBL1, GSTO1, AP2B1, ZIC3, ARMC8, KCNJ3, NME7, HOXC8, KCNJ4, PTPRT, NUAK1, ZDHHC6, NUDT21, SP4, TGFB3, GATA1, SLC3A1, CA1, SLA, TAAR3P, HERC4,
PRKCI, TMEM151B, ZNF484, PDP1, CLDN14, STK16, MED31, ANGEL1, RCVRN, NDUFAF1, RFXAP, ARHGEF15, ZNF816, LPAR4, PCYT1B, KCNS3, ZNF215, TFR2, PLEK2, MED20, ITGB3, IGFBP7, EHHADH, DNAJB5, RCC1L,
REST, MED16, KLHDC4, DNAL4, RIPK1, GSDMD, CROCCP3, WWP2, CACNA1H, PLA2G7, LIPT1, ASCL2, IFNB1, FLT3LG, EDDM3A, RAP2B, SLC13A1, TMEM204, GPX1, SLC12A1, CDC16, IL1RAPL2, ALDOB, UBE2L6, COMP,
TRIM15, SSH1, HOXB8, ZFAND1, ANGPTL3, CA14, COL8A1, MTFR1, OR1A1, C9orf78, AFF3, RAB32, OR2S2, LPAR3, VRK3, CPAP, PRKCE, PPP4R4, CYP3A43, ACP5, SLC38A7, KLHL12, KHK, GTF2E2

Gene set: BRD-K06956443
